Organism: Homo sapiens
Source: Enrichr library L1000 Kinase and GPCR Perturbations
Set type: genes differentially expressed after knockdown, knockout, mutation or overexpression of the named gene
Resource: https://clue.io/

Up-regulated or higher (300):
ABCB9, ADAM18, ADRB2, AIMP2, ALG12, ALOX15, AMBRA1, AMELY, AP5S1, ARHGAP10, ARK2N, ATAD5, ATP8B2, B4GALT7, BAG5, BBS9, BEST1, BICD1, BMP3, BPY2, BRWD1, C13ORF41, C2CD2L, C5AR2, CABP2,
CAND1, CCDC40, CCNF, CD209, CD2BP2, CDC42EP1, CDH7, CDK13, CDK3, CDK6, CEACAM3, CEP152, CFAP44, CIITA, CNMD, CNOT2, CNTLN, COLQ, CPLX2, CPN2, CSNK1D, CTCF, CYCS, CYLC1, CYLC2,
CYP2R1, CYTH1, CYTH3, DCAF13, DCC, DCTN2, DDX28, DDX42, DGKE, DNAAF5, DNM1, DOLK, DVL2, DZIP3, EAPP, EED, EGFR, EID1, EIF2AK1, ELL, EP300, EPB41L5, EXOC6B, F10, FAF2,
FAM149B1, FAM174C, FAM182B, FBXL15, FKBP4, FLJ20712, FLT4, FMO6P, FNDC4, FOXD2, FSTL4, GAB1, GALT, GBA1LP, GCGR, GLI2, GLRA1, GNAT1, GOSR2, GPR85, GRIK1, H2AC15, H2AC16, H2BC14, H3C1,
HEMK1, HEMK2, HIC1, HOXA10, HOXA2, HOXB13, HOXD9, HPS6, HUNK, ID2B, IFNA6, IGF1R, IGLV6-57, IL23A, IL5RA, ILF3, IMPG2, IRGQ, ITSN1, KAT6A, KCNA4, KCNB2, KIF24, KIR2DL2, KLK15,
KLRA1P, KMT2A, KRT19P2, KRTAP1-3, LAMA1, LCAT, LFNG, LHX1, LINC00328, LINC01558, LOC100130741, LOC100506653, LPAL2, LRCH1, LRFN4, LSS, LTC4S, LUC7L, LYRM1, MBL1P, MCF2L-AS1, MCM3AP, METAP2, MINDY3, MKRN3,
MMP16, MON2, MRM1, MRTFA, MSC, MST1, MST1L, MTHFSD, MTMR3, MTNAP1, MUS81, MYH15, MYO7A, N4BP1, N4BP3, NACA, NCLN, NDUFA5, NEU2, NF2, NFKB2, NLGN4Y, NOP14-AS1, NPHP1, NR2C2,
NSD1, NUDT18, NUDT7, NUMB, NYX, OR10H2, OTUD4, OVOL2, PAF1, PCIF1, PCNX1, PELP1, PGAP4, PGCKA1, PIK3R4, PNKP, POU6F1, PP14571, PPARD, PPARG, PPIP5K1, PPP2R2D, PPRC1, PPY2P, PRDM2,
PRDM5, PUS1, RAD52, RASAL2, RASSF8, RBM25, RBMS2, RCL1, RDH8, RELB, RGS12, RHO, RRP1, S100A4, SCARF1, SCCPDH, SDHA, SDHAP1, SEC14L4, SETD2, SFSWAP, SHPK, SLC14A2, SLC18A1, SLC19A1,
SLC35C1, SLC37A4, SLC9A1, SLIT3, SMAD4, SMAD6, SMARCA4, SMG8, SNRNP35, SORBS3, SORD, SRRT, SSH3, ST3GAL2, ST3GAL5, ST8SIA2, STAP2, STK38, STRADA, SYNGR1, TADA2A, TAF4, TAS2R14, TBCD, TBL1Y,
TBX1, TBX4, TEX41, TIAL1, TK2, TLX1, TLX2, TMEM115, TMEM238L, TMEM70, TMOD2, TRAF6, TRAIP, TRAM1, TRBV10-2, TRGV5, TRIM52, TRMO, TRMT1, TRMT9B, TTC21B, TTC22, TUBGCP2, TWNK, UAP1L1,
ULBP1, UNC5C, USH2A, VENTXP1, VPS37B, VSX1, WIF1, WNT7A, WRN, XCR1, XPC, YY1, ZBTB14, ZFP2, ZMAT4, ZNF174, ZNF205-AS1, ZNF234, ZNF254, ZNF324B, ZNF574, ZNF609, ZNF787, ZNF79, ZSCAN2

Down-regulated or lower (300):
OR12D3, DDO, CHRD, VPS53, MACF1, FGF16, USP22, TES, TRIB3, EFCC1, MED31, SYNJ2, ATP6V1D, CAMKMT, QPCTL, CAPN10, NUP88, GORASP2, RPS6, OR2S2, BUB1, MED20, AP3S2, HSPA8, OR1D2,
MAGEC2, GML, MON1B, HTR3B, IL21, KCNJ9, SPAG11A, ARFGEF2, ULK4, LUZP4, DCAF4, MPP2, ZNF343, LOC100131532, TFDP3, GRM6, GUCY2F, GFRA4, IL12RB2, CXXC4, LIM2, ACRV1, FBXW10B, SLC39A9, OAZ3,
PDE7B, ZCCHC4, EEF1E1, ADCY6, RHEB, LMO1, TRIM26, FAM234B, PTPN1, NPTX2, IFNA14, G6PC2, CTLA4, LOC440792, PDIA5, KCNC4, KRT38, ATXN7L1, EML2, NR2E3, KCNH1, DCAF10, CST8, GAS8-AS1, ACSBG2,
ZP2, TEX28, CDKL2, WNT16, ASB1, NDOR1, SLC12A3, GJA9, OCLM, UBE4B, LINC00574, HLA-DRB4, RALGAPA1, C3orf36, HNRNPA3, MTMR8, HOXB3, KLHL35, KCNA2, CHAT, PPP1R12B, LGALS13, ARID1A, SCNN1D, TACR1,
CINP, ARHGEF38, OXT, OR5I1, PHF24, TRPC7, MAP3K2, DNAJC16, TAF9B, TAS2R13, MAML3, PGPEP1, MTOR, UBE2D1, UBE2D2, PHF8, LIMK1, EDA2R, H2AP, ASF1B, ABCF2, GUCA1B, TMEM109, CA5BP1, FAAP24,
MYCBP, SLC22A17, SND1-IT1, ECEL1, IFNA21, KCNJ14, PSME2, RRAGA, ABCC6, CRYGC, CEACAM21, HIGD1B, CHRND, PDE3A, ZNF385D, SLC19A4P, CASP9, PGRMC1, KRT9, CRYBA4, CARD14, BFSP1, SOCS3, TSPO2, ATF7,
MRPS10, CDKN2D, YIPF6, MPL, PDZD7, OCRL, H3-4, DLX6, VIPR2, RND3, METTL5, EFR3B, SSX5, ZBTB32, AAGAB, INPP5B, TRIM48, TRIM3, HCRT, DYNC1I2, SLCO1A2, TEX13A, SLC49A3, VWA8, CCDC7,
RERE, DBF4B, COL13A1, PRAMEF11, SLC25A28, WDR77, ABCC9, GUCY2D, IPPK, OR2H1, SMPD1, NEU3, ANAPC13, LOC100294145, SYT13, PRDM16, HOXB2, KCNQ3, LHX5, NOVA2, DISC1, DUS2, KRTAP5-9, ICMT, ASIC3,
GNL3L, TSPY1, PRKAR2A, PSG11, RAB40AL, GPATCH4, TBX6, ARHGAP24, PART1, LOC100506571, APBB1, DNAJA4, LOC100131510, PLEKHB2, NAA11, SMG6, SDHB, TRPC2, DTNB, PSPN, ADAM20, HNF1A, KTN1, PLSCR2, BIRC5,
PDK4, KLK14, LOC441601, CENPN, CPED1, KCNC3, MC3R, C1orf159, KIF5A, TAAR5, RCVRN, IFNA4, CHRNA6, BFSP2, PSMD9, ZNF507, APOOL, CEP250, LTA, ABCB8, EFNA2, EBNA1BP2, FRS3, ZNF154, PARVA,
DLGAP4, TEX13B, OR10C1, GLRX3, KIAA1654, PRAMEF12, SENP5, SCN10A, TMEM121, LRRC40, PCDHB11, ATP4A, KHDRBS2, LOC100131825, FAM76A, KRT37, INSL6, CABP5, RFC5, TNFRSF8, ALX3, TADA3, NIPAL3, TACR3, CROCC,
SLC13A3, COL19A1, MECR, MTF1, AAK1, RNASEH2B, RGS11, ENOPH1, POU3F3, PTGER3, TAP2, SMAD5-AS1, WDR59, AVPR2, ARSD, IQCK, AHCYL1, ANXA2P1, TRIM66, SMNDC1, MIP, HBZ, TBC1D29P, CDC42EP2, HUS1

Gene list: NUAK1 knockdown 96h HCC515
